Organism: Homo sapiens
Source: Harmonizome dataset LINCS L1000 CMAP Signatures of Differentially Expressed Genes for Small Molecules
Set type: small molecule perturbation
Association: gene-small molecule associations by differential expression of gene following small molecule perturbation
Measurement: gene expression by L1000 assay

Increased expression (117):
1060P11.3 ABR ADGRE5 AKAP12 ALG13 ARHGEF2 BCL2A1 BCL3 BHLHE41 BIK BTG1 CCL20 CCNG2 CCNL1 CD55 CHI3L1 CLK2 CLK4 CMAHP COL10A1 COL9A3 COMP CRIP1 CROCCP2 CTSA
CTSB CXCL8 CYFIP2 CYP1B1 DDX11 DMTF1 DUSP4 DUSP5 EREG GADD45B GOLGA8A GOLGA8B GPR137B GPRC5A H2AC6 HMOX1 HNRNPA1 HNRNPD HNRNPDL HOOK2 ICAM1 IKBKE INSIG1 KCNK1 KCTD9
KDM3A KDM7A KHDC4 KLF6 KYNU LIF LINC00342 LOC100272216 LY75 MGLL MLPH MT1HL1 MTMR11 MUC5B MXI1 N4BP2L2 NACA NBPF10 NEAT1 NFIB NOTCH2NLA NT5E OSMR PCDH9 PDE4DIP
PDE8A PILRB PKD1P1 PLSCR3 PPOX PSPC1 PTMA RALGDS RELB RIOK3 RNMT RSRC2 RSRP1 SAMD4A SAT1 SCYL3 SDC4 SDCBP SERPINB2 SERPINB7 SERPINE2 SFRP1 SH3YL1 SLC16A6 SLC1A1
SLC2A6 SLC38A1 SOD2 SULF1 TAF1D TNFAIP2 TNFAIP6 TP53 TREM1 TRPS1 TSC22D1 TXNL4B UBR4 UPP1 VAMP1 VCAN WASHC4

Decreased expression (146):
- RGS5 (regulator of G protein signaling 5)
- MNDA (myeloid cell nuclear differentiation antigen)
- KDELR2 (KDEL endoplasmic reticulum protein retention receptor 2)
- BASP1 (brain abundant membrane attached signal protein 1)
- NT5DC2 (5'-nucleotidase domain containing 2)
- IFITM3 (interferon induced transmembrane protein 3)
- RPS11 (ribosomal protein S11)
- CHN2 (chimerin 2)
- RBP1 (retinol binding protein 1)
- ABCD3 (ATP binding cassette subfamily D member 3)
- MCUR1 (mitochondrial calcium uniporter regulator 1)
- AP1S2 (adaptor related protein complex 1 subunit sigma 2)
- ASF1A (anti-silencing function 1A histone chaperone)
- HNRNPAB (heterogeneous nuclear ribonucleoprotein A/B)
- EEF1E1 (eukaryotic translation elongation factor 1 epsilon 1)
- PLTP (phospholipid transfer protein)
- CD93 (CD93 molecule)
- KPNA3 (karyopherin subunit alpha 3)
- RNASE6 (ribonuclease A family member 6)
- RNASE1 (ribonuclease A family member 1, pancreatic)
- CDC42EP3 (CDC42 effector protein 3)
- RBX1 (ring-box 1)
- PIR (pirin)
- MDK (midkine)
- LMO2 (LIM domain only 2)
- ID3 (inhibitor of DNA binding 3)
- NXT1 (nuclear transport factor 2 like export factor 1)
- UCHL1 (ubiquitin C-terminal hydrolase L1)
- ELAVL1 (ELAV like RNA binding protein 1)
- PRKAR2B (protein kinase cAMP-dependent type II regulatory subunit beta)
- POLR2L (RNA polymerase II, I and III subunit L)
- REG3A (regenerating family member 3 alpha)
- DNAJA1 (DnaJ heat shock protein family (Hsp40) member A1)
- TMEM14B (transmembrane protein 14B)
- HACD2 (3-hydroxyacyl-CoA dehydratase 2)
- INPP5A (inositol polyphosphate-5-phosphatase A)
- CALU (calumenin)
- OLFM4 (olfactomedin 4)
- GASK1B (golgi associated kinase 1B)
- EPHX1 (epoxide hydrolase 1)
- PTK2 (protein tyrosine kinase 2)
- PIK3R1 (phosphoinositide-3-kinase regulatory subunit 1)
- ARG2 (arginase 2)
- B3GNT1
- FGL2 (fibrinogen like 2)
- ALDH1A1 (aldehyde dehydrogenase 1 family member A1)
- PFN2 (profilin 2)
- HNRNPA0 (heterogeneous nuclear ribonucleoprotein A0)
- MECOM (MDS1 and EVI1 complex locus)
- RHOBTB3 (Rho related BTB domain containing 3)
- SPARCL1 (SPARC like 1)
- IFIT1 (interferon induced protein with tetratricopeptide repeats 1)
- CSRP2 (cysteine and glycine rich protein 2)
- CERK (ceramide kinase)
- CLTB (clathrin light chain B)
- TUBB (tubulin beta class I)
- LASP1 (LIM and SH3 protein 1)
- PSPH (phosphoserine phosphatase)
- HDAC2 (histone deacetylase 2)
- FKBP1B (FKBP prolyl isomerase 1B)
- CTSZ (cathepsin Z)
- RGCC (regulator of cell cycle)
- HSPA1A (heat shock protein family A (Hsp70) member 1A)
- KLHL23 (kelch like family member 23)
- ARHGDIB (Rho GDP dissociation inhibitor beta)
- PSMB2 (proteasome 20S subunit beta 2)
- EFEMP1 (EGF-like fibulin extracellular matrix protein 1)
- LAPTM5 (lysosomal protein transmembrane 5)
- MEGF9 (multiple EGF like domains 9)
- IFITM2 (interferon induced transmembrane protein 2)
- CCDC86 (coiled-coil domain containing 86)
- FABP5 (fatty acid binding protein 5)
- VAMP3 (vesicle associated membrane protein 3)
- GJA1 (gap junction protein alpha 1)
- KIAA0232 (KIAA0232)
- LAGE3 (L antigen family member 3)
- ATP1B1 (ATPase Na+/K+ transporting subunit beta 1)
- LSM2 (LSM2 homolog, U6 small nuclear RNA and mRNA degradation associated)
- TM9SF2 (transmembrane 9 superfamily member 2)
- AKR1C2 (aldo-keto reductase family 1 member C2)
- RTN1 (reticulon 1)
- LAPTM4B (lysosomal protein transmembrane 4 beta)
- H4C3 (H4 clustered histone 3)
- TMEM230 (transmembrane protein 230)
- ADIRF (adipogenesis regulatory factor)
- HAT1 (histone acetyltransferase 1)
- HHEX (hematopoietically expressed homeobox)
- COX11 (cytochrome c oxidase copper chaperone COX11)
- CCND3 (cyclin D3)
- NOL7 (nucleolar protein 7)
- CPE (carboxypeptidase E)
- PEG10 (paternally expressed 10)
- ZIC1 (Zic family zinc finger 1)
- CDK4 (cyclin dependent kinase 4)
- NME4 (NME/NM23 nucleoside diphosphate kinase 4)
- TCF4 (transcription factor 4)
- KCTD12 (potassium channel tetramerization domain containing 12)
- S100A8 (S100 calcium binding protein A8)
- ENDOD1 (endonuclease domain containing 1)
- LSM4 (LSM4 homolog, U6 small nuclear RNA and mRNA degradation associated)
- MRPL34 (mitochondrial ribosomal protein L34)
- PTPRC (protein tyrosine phosphatase receptor type C)
- CDC25A (cell division cycle 25A)
- FILIP1L (filamin A interacting protein 1 like)
- APIP (APAF1 interacting protein)
- BAG2 (BAG cochaperone 2)
- JUN (Jun proto-oncogene, AP-1 transcription factor subunit)
- SRGN (serglycin)
- SFPQ (splicing factor proline and glutamine rich)
- HACD3 (3-hydroxyacyl-CoA dehydratase 3)
- ANP32A (acidic nuclear phosphoprotein 32 family member A)
- OLFML3 (olfactomedin like 3)
- LPAR6 (lysophosphatidic acid receptor 6)
- FGFR3 (fibroblast growth factor receptor 3)
- NEDD9 (neural precursor cell expressed, developmentally down-regulated 9)
- CKB (creatine kinase B)
- SDC2 (syndecan 2)
- GCLC (glutamate-cysteine ligase catalytic subunit)
- MRPL17 (mitochondrial ribosomal protein L17)
- TMEM50B (transmembrane protein 50B)
- DCXR (dicarbonyl and L-xylulose reductase)
- RPA3 (replication protein A3)
- TMEM14A (transmembrane protein 14A)
- AKR1C1 (aldo-keto reductase family 1 member C1)
- REG1A (regenerating family member 1 alpha)
- PCK1 (phosphoenolpyruvate carboxykinase 1)
- SSR1 (signal sequence receptor subunit 1)
- ADGRF5 (adhesion G protein-coupled receptor F5)
- CYB5A (cytochrome b5 type A)
- NR2F6 (nuclear receptor subfamily 2 group F member 6)
- SGK1 (serum/glucocorticoid regulated kinase 1)
- CCNE2 (cyclin E2)
- MEIS2 (Meis homeobox 2)
- CBR1 (carbonyl reductase 1)
- SMCO4 (single-pass membrane protein with coiled-coil domains 4)
- DNAJB1 (DnaJ heat shock protein family (Hsp40) member B1)
- CCND1 (cyclin D1)
- SPCS1 (signal peptidase complex subunit 1)
- TPD52L1 (TPD52 like 1)
- REEP1 (receptor accessory protein 1)
- GALNT1 (polypeptide N-acetylgalactosaminyltransferase 1)
- PIGP (phosphatidylinositol glycan anchor biosynthesis class P)
- ECI2 (enoyl-CoA delta isomerase 2)
- DAD1 (defender against cell death 1)
- FCGBP (Fc gamma binding protein)
- RCN2 (reticulocalbin 2)

Set: BRD-K68174511_-666_A375_6.0_h_10.0_um
